Gene set: RPA1
Species: Homo sapiens
Database: Harmonizome dataset CM4AI KOLF21J CRISPRi Gene Perturbation Atlas
Description: replication protein A1, 70kDa.  (NCBI Entrez Gene Database, 6117)
Set type: gene perturbation
Association: gene-gene perturbation associations by differential expression of gene A following perturbation of gene B
Measurement: gene expression by RNA-seq

Increased expression (283):
MT2A, MMACHC, NFATC4, DUSP18, SLC38A5, CTBS, BST1, ENKD1, TTC39A, ZBTB45, BRF2, VASH1, ZNF408, ANXA8, ZNF230, HRH2, PHEX, C4BPA, ACTR8, PCSK6, ABCA2, FANK1, IRF9, LOC102723564, SCG2,
A4GALT, ECT2L, ADCK5, CD300E, ALOX15, ZNF502, CCDC110, GIP, LHCGR, ELF3, FA2H, SMOC1, PIGA, JOSD2, FAM167A, ENPP6, PIGM, VWA5B1, PLVAP, NCMAP, OTUD6A, TMEM176A, CACNB3, HPGD, MGARP,
MOGAT3, KCNIP2, WSB1, FAM229A, CBY3, TMEM140, NPIPA8, GPR108, BSN, SRPRA, HAS1, CYB561D1, BOLA2B, CCNE1, LRRC55, SLC16A4, FBXO8, SERF1B, ARHGEF16, NRROS, CA4, ARSI, CYP1B1, TOLLIP, MAP3K4-AS1,
GPX2, PANK4, SIM1, OTUD1, DUSP2, MOSPD1, KRT86, C16orf96, ANO4, MASP2, SDCBP2, THBS3, SYT13, ELFN2, SLC7A14, PHETA1, SPMIP8, TMT1B, C1orf202, LOC124902436, LHFPL7, SEPTIN12, CCDC196, ATP5MGL, STPG4,
PHETA2, LRATD1, CFAP418, MINAR1, CDKL4, CDC42BPG, FAM133A, SUMO4, OR2AT4, CATSPER4, COL6A6, CALCR, AXDND1, FPGT, ZSWIM3, SAXO5, CCDC17, SVEP1, PCDHB14, IL15RA, HCN3, DEPTOR, PET100, KIAA1614, BEST2,
MCMDC2, SAMD14, SCART1, OPLAH, SORL1, GMPR, PRR4, C1QTNF7, SLC9A1, RUNX3, RNF212B, PCDHA5, B3GNT3, MAPK14, WDR44, ZSCAN16, ZNF628, KLHL42, LAIR1, AFAP1L1, XG, HCK, STAT5A, VWA1, SOD3,
RGCC, ALS2CL, TBC1D14, AQP5, BAG5, ACSM1, UGT3A1, PLA2G4B, ZHX3, APOM, SRCIN1, PCDHGB5, KCNK4, RNF112, ZNF703, MZT2A, LCT, FBXO40, IGF1, C3orf62, GPR149, ZNF213, C2orf81, PYY, PLAC8L1,
SHANK1, CCDC78, FBXO17, RALBP1, SNAP91, HLA-DQB1, MZB1, RAB27B, BCL2L10, PTH2R, AVIL, CPEB2, HERC6, EPHA2, LRRC7, SIGLEC10, PLAC1, CTSO, FUT2, ADGRD1, ADGRD2, SLC22A31, GSDMB, ICAM1, PPP1R3E,
CHP2, VENTX, C22orf23, ST8SIA4, BTBD17, RAMP3, BTF3, SLC10A3, IL10RB, PYGM, KCTD4, GPR78, SLC25A28, POPDC2, STOML3, ZNF404, CHTF8, MEIOB, C17orf78, LAG3, SNAI2, GPRC5D, DSCAM, KCNH3, GRAPL,
SEMA7A, TP53TG5, RASL12, C5AR1, WNK4, SUN2, ZAP70, SLC34A2, SLC24A5, HLA-C, PAQR4, GYS2, CD82, OSMR, C12orf42, LAMP2, CEP70, PAPPA, DISP2, DGAT1, NDUFA11, FAM32A, EXOSC6, HEY1, SEMA4A,
RDH10, TMEM269, MINDY1, TMEM200B, PPP1R26, C1R, PDGFRA, NPY5R, AARD, C2orf15, H2BC7, NFKBIL1, MLST8, CD81, EIF2AK1, MAPK1, CRYBG2, PLK2, DCTN3, YRDC, RBM11, EFHC1, RAB3IL1, STX1B, CAV3,
THAP10, SEMA3F, PNMA6A, YAF2, RAMAC, MXRA8, NID2, PANX2

Decreased expression (115):
SLCO1A2, PARP14, KIN, CAT, KRCC1, MAP2K7, HPS3, ERCC5, TMEM200A, ZNF250, ZNF576, DMAC2, DHRS11, ZNF697, DVL2, DRAM1, VMA22, GM2A, ABCF1, BACE1, NNT, APEX2, UQCC6, PGGHG, TNFSF11,
KCNMB4, KCNMB2, ZNF235, TMEM63C, MIIP, PCDHB2, DDX41, SCAMP2, BRCC3, SLC25A15, ZBTB14, CABYR, CXCL12, PPIL3, GPATCH1, C17orf67, MICAL1, CADM2, LEAP2, ADM, ZNF14, ARAP2, RIT1, ZNF581, PIGN,
MSH6, TMEM60, PLXNC1, MAN1A2, TTLL12, LINC02610, KLHDC9, FRRS1L, PIP4K2B, AGRN, CDHR3, TIGD7, TSPAN17, POMT1, CFAP69, HNRNPR, ZNF146, CIRSR, FAM193B, SLC30A6, MARCHF4, TAFA2, NT5M, ATPSCKMT, TBC1D22B,
CPSF1, ZNF354C, WWTR1, NIPAL3, SHISA5, ADAMTSL1, HAUS3, MYO1F, PUS1, COMTD1, TEX30, XPR1, CEP95, CREB3, FAM81A, ATAD3A, RNF40, FOXO1, DNAJC14, KRABD4, TOP2A, C2CD2, CSF2RA, LSM1, AHCTF1,
PRKRIP1, CCBE1, PDLIM2, LRSAM1, CEP164, RGMA, TMEM92, SH2D3A, TRIM56, ASRGL1, UNC5D, KANK2, TSEN2, TRIM33, PRICKLE2
